Organism: Homo sapiens
Source: Enrichr library LINCS L1000 Chem Pert
Set type: genes differentially expressed after treatment with a drug or compound
Resource: https://clue.io/

Up-regulated or higher (70):
BPESC1, AHNAK, ADH5, ANO10, CTBP2, ELP1, RPL39L, GDI2, RITA1, CASKIN2, AURKA, RAB27A, HLF, NOSIP, CRELD2, ABCA1, ARL4A, CCDC7, ITGB3BP, ART3, BBS4, IFT122, ABHD2, HLTF, HNRNPL,
RPA2, TALDO1, TANC2, EHD2, BNC2, SATB1, LHX2, HNF4A, APOE, TACC2, APEH, AAGAB, CCL18, IL16, DDB2, P4HTM, NR1H2, ZXDB, HOXA11, DHX38, ZNF83, WASHC3, DAG1, ADRA1A, C1orf56,
B3GALT2, ASB4, ALDH6A1, NR2F6, KNL1, ZWINT, BICC1, PNLIPRP2, CACYBP, DUSP7, PLEKHH3, C14orf93, STXBP1, EPS15, HEBP1, AGGF1, TIPARP, COBL, ZXDC, CACNA1G

Down-regulated or lower (95):
- LSR (lipolysis stimulated lipoprotein receptor)
- FDFT1 (farnesyl-diphosphate farnesyltransferase 1)
- TLR5 (toll like receptor 5)
- BTN3A1 (butyrophilin subfamily 3 member A1)
- DOCK6 (dedicator of cytokinesis 6)
- COPS7B (COP9 signalosome subunit 7B)
- DBP (D-box binding PAR bZIP transcription factor)
- ZNF84 (zinc finger protein 84)
- ITGA8 (integrin subunit alpha 8)
- OXCT1 (3-oxoacid CoA-transferase 1)
- ZNF79 (zinc finger protein 79)
- ITGB4 (integrin subunit beta 4)
- BRD4 (bromodomain containing 4)
- GPATCH3 (G-patch domain containing 3)
- GRK3 (G protein-coupled receptor kinase 3)
- PPFIBP2 (PPFIB scaffold protein 2)
- ZNHIT1 (zinc finger HIT-type containing 1)
- PSME2 (proteasome activator subunit 2)
- CD7 (CD7 molecule)
- APOOL (apolipoprotein O like)
- CDC14B (cell division cycle 14B)
- DNAH17 (dynein axonemal heavy chain 17)
- ABCA5 (ATP binding cassette subfamily A member 5)
- ZNF93 (zinc finger protein 93)
- ZNHIT3 (zinc finger HIT-type containing 3)
- ZPBP (zona pellucida binding protein)
- TMEM230 (transmembrane protein 230)
- GFI1B (growth factor independent 1B transcriptional repressor)
- CD47 (CD47 molecule)
- FUBP1 (far upstream element binding protein 1)
- C6orf62 (chromosome 6 open reading frame 62)
- ZNF586 (zinc finger protein 586)
- TFDP1 (transcription factor Dp-1)
- CNIH1 (cornichon family member 1)
- WNT7A (Wnt family member 7A)
- ASB1 (ankyrin repeat and SOCS box containing 1)
- IMPDH1 (inosine monophosphate dehydrogenase 1)
- COL11A2 (collagen type XI alpha 2 chain)
- HLA-DRA (major histocompatibility complex, class II, DR alpha)
- NPR2 (natriuretic peptide receptor 2)
- ID4 (inhibitor of DNA binding 4)
- ZNF783 (zinc finger protein 783)
- C2CD2 (C2 calcium dependent domain containing 2)
- RPA1 (replication protein A1)
- PRKCI (protein kinase C iota)
- DUT (deoxyuridine triphosphatase)
- METRN (meteorin, glial cell differentiation regulator)
- CYLD (CYLD lysine 63 deubiquitinase)
- CCL5 (C-C motif chemokine ligand 5)
- COPS8 (COP9 signalosome subunit 8)
- ZP2 (zona pellucida glycoprotein 2)
- MAPKBP1 (mitogen-activated protein kinase binding protein 1)
- NPEPL1 (aminopeptidase like 1)
- ZSCAN12 (zinc finger and SCAN domain containing 12)
- ZZEF1 (zinc finger ZZ-type and EF-hand domain containing 1)
- GHITM (growth hormone inducible transmembrane protein)
- ARHGDIB (Rho GDP dissociation inhibitor beta)
- APPBP2 (amyloid beta precursor protein binding protein 2)
- WSB2 (WD repeat and SOCS box containing 2)
- ALMS1 (ALMS1 centrosome and basal body associated protein)
- FAM153A (family with sequence similarity 153 member A)
- ZNHIT6 (zinc finger HIT-type containing 6)
- IFI44L (interferon induced protein 44 like)
- ASPN (asporin)
- NSUN6 (NOP2/Sun RNA methyltransferase 6)
- INF2 (inverted formin 2)
- CD86 (CD86 molecule)
- CD164 (CD164 molecule)
- DAXX (death domain associated protein)
- PPIA (peptidylprolyl isomerase A)
- TMCO1 (transmembrane and coiled-coil domains 1)
- ZYX (zyxin)
- ZNF839 (zinc finger protein 839)
- ARHGEF18 (Rho/Rac guanine nucleotide exchange factor 18)
- PRUNE1 (prune exopolyphosphatase 1)
- COA1 (cytochrome c oxidase assembly factor 1)
- FAM149B1 (family with sequence similarity 149 member B1)
- REEP4 (receptor accessory protein 4)
- ZRSR2 (zinc finger CCCH-type, RNA binding motif and serine/arginine rich 2)
- CD84 (CD84 molecule)
- AGPAT1 (1-acylglycerol-3-phosphate O-acyltransferase 1)
- HUS1 (HUS1 checkpoint clamp component)
- ZNF787 (zinc finger protein 787)
- EID1 (EP300 interacting inhibitor of differentiation 1)
- LHCGR (luteinizing hormone/choriogonadotropin receptor)
- RAC2 (Rac family small GTPase 2)
- FFAR2 (free fatty acid receptor 2)
- HMOX1 (heme oxygenase 1)
- ZNHIT2 (zinc finger HIT-type containing 2)
- ATP5MJ (ATP synthase membrane subunit j)
- CNTLN (centlein)
- ZSCAN16 (zinc finger and SCAN domain containing 16)
- ATP2B1 (ATPase plasma membrane Ca2+ transporting 1)
- IL27RA (interleukin 27 receptor subunit alpha)
- TAOK2 (TAO kinase 2)

Gene list: CPC006 HCT116 6H-gemcitabine-0.08
